Set: levothyroxine sodium-3249
Species: Homo sapiens
Database: Enrichr library Old CMAP
Set type: genes differentially expressed after treatment with a drug or compound
Resource: http://www.broadinstitute.org/cmap/

Up-regulated or higher (100):
- TMEFF1 (transmembrane protein with EGF like and two follistatin like domains 1)
- GM2A (ganglioside GM2 activator)
- CCDC88A (coiled-coil and HOOK domain protein 88A)
- PCDHB11 (protocadherin beta 11)
- SCAND2P (SCAN domain containing 2 pseudogene)
- EDRF1 (erythroid differentiation regulatory factor 1)
- CENPO (centromere protein O)
- RECQL5 (RecQ like helicase 5)
- PRSS53 (serine protease 53)
- SPOCK2 (SPARC (osteonectin), cwcv and kazal like domains proteoglycan 2)
- HS6ST1 (heparan sulfate 6-O-sulfotransferase 1)
- PIK3IP1 (phosphoinositide-3-kinase interacting protein 1)
- COPZ2 (coat protein complex I subunit zeta 2)
- HFE (homeostatic iron regulator)
- PER1 (period circadian regulator 1)
- CASP2 (caspase 2)
- CUL3 (cullin 3)
- SLC2A5 (solute carrier family 2 member 5)
- CCDC71 (coiled-coil domain containing 71)
- FKBP8 (FKBP prolyl isomerase 8)
- TIMM8A (translocase of inner mitochondrial membrane 8A)
- MYOF (myoferlin)
- PGAM2 (phosphoglycerate mutase 2)
- PASK (PAS domain containing serine/threonine kinase)
- VN1R1 (vomeronasal 1 receptor 1)
- LHX6 (LIM homeobox 6)
- PLCD1 (phospholipase C delta 1)
- TMEM158 (transmembrane protein 158)
- MUL1 (mitochondrial E3 ubiquitin protein ligase 1)
- ENTPD4 (ectonucleoside triphosphate diphosphohydrolase 4)
- DLK2 (delta like non-canonical Notch ligand 2)
- SOS2 (SOS Ras/Rho guanine nucleotide exchange factor 2)
- FAABTP (fatty acid amide binding transmembrane protein)
- BUB1 (BUB1 mitotic checkpoint serine/threonine kinase)
- DDX52 (DExD-box helicase 52)
- UTRN (utrophin)
- APC (APC regulator of Wnt signaling pathway)
- SPRED2 (sprouty related EVH1 domain containing 2)
- GRIP2 (glutamate receptor interacting protein 2)
- PTPN21 (protein tyrosine phosphatase non-receptor type 21)
- COL1A1 (collagen type I alpha 1 chain)
- ST3GAL4 (ST3 beta-galactoside alpha-2,3-sialyltransferase 4)
- CA9 (carbonic anhydrase 9)
- SKIL (SKI like proto-oncogene)
- ZNF10 (zinc finger protein 10)
- CCR1 (C-C motif chemokine receptor 1)
- PTN (pleiotrophin)
- SYMPK (symplekin scaffold protein)
- TIMELESS (timeless circadian regulator)
- CCRL2 (C-C motif chemokine receptor like 2)
- NME5 (NME/NM23 family member 5)
- FGFR4 (fibroblast growth factor receptor 4)
- ALDH3A1 (aldehyde dehydrogenase 3 family member A1)
- CNTN1 (contactin 1)
- IGFBP3 (insulin like growth factor binding protein 3)
- TFPI2 (tissue factor pathway inhibitor 2)
- PDPR (pyruvate dehydrogenase phosphatase regulatory subunit)
- PODNL1 (podocan like 1)
- NOL12 (nucleolar protein 12)
- ATP2B4 (ATPase plasma membrane Ca2+ transporting 4)
- FGF2 (fibroblast growth factor 2)
- LMTK2 (lemur tail kinase 2)
- ZNF318 (zinc finger protein 318)
- PFKFB2 (6-phosphofructo-2-kinase/fructose-2,6-biphosphatase 2)
- KCNB1 (potassium voltage-gated channel subfamily B member 1)
- HCN4 (hyperpolarization activated cyclic nucleotide gated potassium channel 4)
- RAD54B (RAD54 homolog B)
- GP5 (glycoprotein V platelet)
- ALPK1 (alpha kinase 1)
- CBL (Cbl proto-oncogene)
- TDRD3 (tudor domain containing 3)
- KANSL1L (KAT8 regulatory NSL complex subunit 1 like)
- PDK1 (pyruvate dehydrogenase kinase 1)
- EFR3B (EFR3 homolog B)
- NUDCD3 (NudC domain containing 3)
- NDRG2 (NDRG family member 2)
- RB1 (RB transcriptional corepressor 1)
- GNG4 (G protein subunit gamma 4)
- SZT2 (SZT2 subunit of KICSTOR complex)
- ANTXR1 (ANTXR cell adhesion molecule 1)
- SCAMP1 (secretory carrier membrane protein 1)
- PARP3 (poly(ADP-ribose) polymerase family member 3)
- MDM4 (MDM4 regulator of p53)
- LINC00339 (long independently transcribed non-coding RNA 339)
- ICOSLG (inducible T cell costimulator ligand)
- CAMKV (CaM kinase like vesicle associated)
- PRELP (proline and arginine rich end leucine rich repeat protein)
- ATP10B (ATPase phospholipid transporting 10B (putative))
- DNAJB5 (DnaJ heat shock protein family (Hsp40) member B5)
- BIN1 (bridging integrator 1)
- AMH (anti-Mullerian hormone)
- HBEGF (heparin binding EGF like growth factor)
- MUC3B (mucin 3B, cell surface associated)
- MFN2 (mitofusin 2)
- TCP11L1 (t-complex 11 like 1)
- ATP7A (ATPase copper transporting alpha)
- CDC25A (cell division cycle 25A)
- IFT54 (intraflagellar transport 54)
- TLE4 (TLE family member 4, transcriptional corepressor)
- CYP1A1 (cytochrome P450 family 1 subfamily A member 1)

Down-regulated or lower (100):
ACTN4, ACTR3B, ADM, ADPRM, AMPD2, ANKRD36, APLP1, ARHGAP10, ASPHD1, B4GALNT1, C1orf159, C1orf35, CAMK1, CAPN15, CASZ1, CBX8, CBY1, CCT6B, CFAP44, CHAC1, CLCN2, CRY2, CSTA, DLEU2, DNAJB2,
DNAJC28, DNMT3A, DSCAM, EFNA3, EXD3, F8, FLCN, GARRE1, GBF1, GPR87, GSTA4, GTF3C5, H2AC17, H2AC18, HDAC11, IGFLR1, KLC2, KLF7, KLHL12, LOC285830, LRP3, LRRC61, LSM14B, LY6D, MAFB,
MINDY1, NFKBIL1, NPTX1, OPA3, OSMR, OVOL1, PACSIN3, PDLIM2, PGP, PLA2G10, PLEKHA6, PODXL2, PPP4R3B, PRMT7, PTK6, PTPRU, RAD54L, RNF31, ROM1, RTL10, SCAMP4, SCAND1, SCN1B, SECTM1, SEMA4A,
SHARPIN, SLC17A5, SLC20A2, SLC37A1, SLC39A1, SLC8B1, SNAPC2, SPHK1, STK25, THBS3, TICAM1, TK1, TMEM165, TNRC6B, TSPYL2, TUBA3D, USB1, VASH1, VEGFC, VPS39, ZBTB39, ZMAT3, ZNF350, ZNF446, ZNF778
